Organism: Mus musculus
Source: Enrichr library RNAseq Automatic GEO Signatures Mouse
Set type: genes differentially expressed between conditions of a GEO RNA-seq study

Up-regulated or higher (250):
Fxyd2 Sbspon Crabp1 Stom Nuak2 Npdc1 Rnf182 Nav1 Epha3 Spock3 Tcf7l2 Bend6 Cacna1e Pappa Myo9b Tnnc1 Rbp1 Krt20 Hand2 Pcdh8 Myl6b Slc6a20a Umps Cma1 Tcap
Plppr4 Nsg1 Tmem59l Il1rl1 Mtmr11 Krt8 Rab30 Tceal6 Syt9 Rspo2 Tshz2 Lpar3 Plscr1 Cpe Prr18 Myl3 Palmd Shh Gpm6b Clca3b Dzip1l Flnb Gne Saxo6 Adgrg2
Fam216a Gli1 Slc5a7 Dact2 Slc7a6 Bri3 Gm13864 Crlf1 Chek1 Lhx8 Scube3 Krt18 Lbh Pdgfc Gm13597 Kif18a Sox9 Gpx8 Pdxk Naaa Fcgr3 St3gal4 Intu Snx24 Cpne8
Crispld2 Myh7b Calhm5 Syndig1 Itgb8 Mid1 Nat8l Slc20a1 Cfap20 Lrrn1 Nalcn Foxd1 Cpz Brinp1 Igsf3 Pthlh Vegfd Tpsb2 Serinc2 Aldh3a1 Sirpb1c Chaf1b Rgs7bp Htra1 Tpsab1
Sfrp1 Cep70 Rhd Gxylt2 Casp1 Ctsc Aipl1 Vtcn1 Polk Rgs19 Pmepa1 Tmprss11g Aff3 Tfcp2l1 Spon2 Panx1 Toe1 Il18r1 Ror1 Mkx Folr2 Cdhr1 Cryba2 Npr3 Myl2
Wdr6 Tnnt1 Gm7897 Pirt Mapt Man2b1 Aldh3a2 Phlda1 Rasa4 Ptn Mims2 Thy1 Rnf138 En1 Hdc Cat Foxf2 Ly6e Icosl Mcm7 C1galt1 Has2 Fbln1 Eya2 Bhlhe22
Srpx Uhrf1 Hmgcs2 Clca3a2 Ptgfr Ccdc106 Luzp2 Ikzf1 Cpa3 Adcy7 Ephb1 Sema4c Mtap Sprr2a3 Cytl1 Mcpt4 Nptxr Ifi202b Atp6v1b1 Alx4 Gclm Medag Oplah Arl15 Dmrta2
Mb Ifitm3 Parp8 St6galnac2 Foxc2 Noxo1 Rfc2 Fcgr2b Tmem100 Ca5b Mgat4a Nxf7 Tmeff1 Olfml2a Plb1 Ankrd6 Hmgb1 Smyd2 Hs3st1 Slc1a3 Zwilch Marcksl1 Ptpru Ugt1a5 Stx1a
Mcpt2 Stac Myh7 Cdc42ep4 Psmc3ip Gpc6 Hells Bcl2a1b Lrig3 Csf2rb Omd Unc13c Ucp2 Capn2 Erdr1x Muc13 Serpinf1 Pmaip1 Fst Syce2 Rab27a Cldn6 Gng2 Hprt1 Cd248
Emb Ass1 Prag1 Gal3st3 Nfix Cyp4b1 Islr2 Mmp2 Skil Pi15 Nasp Gm15542 Osr1 Mpped2 Arl4c Epha7 Ccdc102a Cenpl Bmerb1 Rab23 Sertad4b Lgr5 Rap2a Sox2 Gli2

Down-regulated or lower (250):
Phospho1, Aldh1b1, Kcnj3, Slc2a12, Pygm, Gpd1, Chrna9, Rassf4, Synm, Asb15, Teddm2, Map2, Ank3, Ca7, Dlat, Ndrg2, Cs, Tnfrsf13c, Ethe1, Dusp10, Gm266, Baiap2l2, Ptprg, Kcnk2, Kcnj12,
Fras1, Slc7a5, Lrpprc, Kcnc4, Tll2, Usp2, Asb16, Aldh1l2, Bend4, Perm1, Acsl1, Ttc7, Timcc, Gm26920, Slc9a2, Nr1d1, Myh13, Ppp2r3a, Pstpip2, Hadhb, Gpt2, Map3k7cl, Bin1, Cited1, Ank,
Pla2g4e, Sh3kbp1, Amot, Entrep1, Rnf123, Adcy5, Tcea3, Grk3, Sema7a, Immt, Ciroz, Abcb4, Srl, Ninj1, Slc6a13, Fsd2, Npnt, Sgcd, Unc5b, Larp1b, Ampd3, Ankrd37, Dnai1, Ripor2, Myh8,
Lnpep, AC139131.1, Cacng6, H1f2, Myoz1, Enho, Lmcd1, Ptp4a3, Bag2, Cd82, Kcnf1, Slc38a6, Dchs2, Fer1l4, Acss2, Krt76, Gas6, Prkaa2, Cyp26b1, GM10040, Acadm, Atp1b4, Speg, Prss23, Etfa,
Tlcd4, Coq5, 6430571L13Rik, Shank2, Stbd1, Fam43a, Tnnt3, Pacsin1, Aldh4a1, Rtl3, Ca14, Ybx3, Arhgap36, Ccng1, Nnmt, Shisa2, Myo18a, Mras, Kit, Tbx15, Amigo1, Tgm2, Asb12, Atp2a3, Edn2,
Acot9, L2hgdh, Klhl3, Zfp641, Vasn, Fbxl22, Col13a1, Cemip, Krt24, Osbpl1a, Slc38a4, Ntn1, Ubr3, Myh4, Hspb1, Adcy9, Otx1, Dhrs7, Dhx32, Cisd3, Hydin, Irf5, Dusp22, Casq1, Ctxnd1,
Ddn, Fam120c, Hspa9, Esrra, Nts, Shisal1, Ckm, Myom1, Klhl21, Ddah1, Pnpla3, Hrc, Ache, Dnah14, Osbpl10, Ddit4l, Wnk2, Mybpc2, Usp47, Frmd3, Cyfip2, Trabd2b, Myl9, Tuba4a, Bnip3,
Gsta5, C2cd2, Cuzd1, Myoz3, Otud7a, Tbx1, Pgm2, Hspb7, Ldlrad3, Cog6, 4833420G17Rik, Ahrr, Coa5, Egf, Abcb7, Sh3bgr, Hdhd2, Ufsp1, Myo10, Atl2, Golga4, Bche, Irgm2, Dusp26, Cmya5,
Kcnj2, Foxp2, Acot11, Serpinb3b, Noct, Gatb, Pdk2, Crat, Casq2, Stc1, Mical2, Ivd, Tpi1, Cacna1i, Rab10, Slc17a7, Acaa2, Slc25a12, Hrnr, Fgf6, Trp53inp2, Hcfc1r1, Sort1, Creld1, Smtnl2,
Slc16a3, Atp8a1, Gm10052, Slc7a2, Tmtc1, Lmo7, Tmem109, Nampt, Pim1, Sdha, Pcdh10, Tnn, Tfrc, Thbs2, Bcl6, Myo18b, Vps13d, Irs1, Castor2, Acacb, Rxfp1, Slc25a11, Plxna2, Zbtb16, Shc4

Gene list: Tooth Taste Bud Renewal GSE128942 1
Study: GSE128942
